Organism: Homo sapiens
Source: Harmonizome dataset CMAP Signatures of Differentially Expressed Genes for Small Molecules
Set type: small molecule perturbation
Association: gene-small molecule associations by differential expression of gene following small molecule perturbation
Measurement: gene expression by microarray

Increased expression (100):
- ADAM12 (ADAM metallopeptidase domain 12)
- ADAM22 (ADAM metallopeptidase domain 22)
- ADAMTS2 (ADAM metallopeptidase with thrombospondin type 1 motif 2)
- APOLD1 (apolipoprotein L domain containing 1)
- ARFRP1 (ARF related protein 1)
- ARHGEF5 (Rho guanine nucleotide exchange factor 5)
- ATG13 (autophagy related 13)
- CAMKV (CaM kinase like vesicle associated)
- CCNG2 (cyclin G2)
- CCNK (cyclin K)
- CD5 (CD5 molecule)
- CDK3 (cyclin dependent kinase 3)
- CEP63 (centrosomal protein 63)
- CLCN7 (Cl-/H+ antiporter 7)
- CLDN15 (claudin 15)
- CLXN (calaxin)
- CPT2 (carnitine palmitoyltransferase 2)
- CXCR4 (C-X-C motif chemokine receptor 4)
- DHRS9 (dehydrogenase/reductase 9)
- DNAH3 (dynein axonemal heavy chain 3)
- DST (dystonin)
- DUS2 (dihydrouridine synthase 2)
- DYRK1B (dual specificity tyrosine phosphorylation regulated kinase 1B)
- EIF2AK1 (eukaryotic translation initiation factor 2 alpha kinase 1)
- EIF5B (eukaryotic translation initiation factor 5B)
- FBXO38 (F-box protein 38)
- FERMT1 (FERM domain containing kindlin 1)
- FNDC3A (fibronectin type III domain containing 3A)
- GIT2 (GIT ArfGAP 2)
- GLG1 (golgi glycoprotein 1)
- GPR4 (G protein-coupled receptor 4)
- GSTT1 (glutathione S-transferase theta 1)
- H2BC4 (H2B clustered histone 4)
- H3C10 (H3 clustered histone 10)
- H3C11 (H3 clustered histone 11)
- H3C2 (H3 clustered histone 2)
- H4C11 (H4 clustered histone 11)
- H6PD (hexose-6-phosphate dehydrogenase/glucose 1-dehydrogenase)
- HBP1 (HMG-box transcription factor 1)
- HCFC1R1 (host cell factor C1 regulator 1)
- HUS1 (HUS1 checkpoint clamp component)
- ING4 (inhibitor of growth family member 4)
- IRS2 (insulin receptor substrate 2)
- KLHL24 (kelch like family member 24)
- LINC00652 (long independently transcribed non-coding RNA 652)
- LINC03124 (long independently transcribed non-coding RNA 3124)
- LMAN1 (lectin, mannose binding 1)
- LRCH4 (leucine rich repeats and calponin homology domain containing 4)
- LRRN3 (leucine rich repeat neuronal 3)
- MAGEB2 (MAGE family member B2)
- MAOA (monoamine oxidase A)
- MCHR1 (melanin concentrating hormone receptor 1)
- MCOLN1 (mucolipin TRP cation channel 1)
- MFAP3 (microfibril associated protein 3)
- MGC2889 (uncharacterized protein MGC2889)
- MLXIP (MLX interacting protein)
- MXD3 (MAX dimerization protein 3)
- MYCL (MYCL proto-oncogene, bHLH transcription factor)
- NOX5 (NADPH oxidase 5)
- NRP1 (neuropilin 1)
- NUDT2 (nudix hydrolase 2)
- OR1G1 (olfactory receptor family 1 subfamily G member 1)
- PAQR6 (progestin and adipoQ receptor family member 6)
- PAX1 (paired box 1)
- PAX2 (paired box 2)
- PAX8 (paired box 8)
- PIP5K1A (phosphatidylinositol-4-phosphate 5-kinase type 1 alpha)
- PLK3 (polo like kinase 3)
- PNRC1 (proline rich nuclear receptor coactivator 1)
- PPIP5K1 (diphosphoinositol pentakisphosphate kinase 1)
- PPP1R15A (protein phosphatase 1 regulatory subunit 15A)
- PPP2R5C (protein phosphatase 2 regulatory subunit B'gamma)
- REPS2 (RALBP1 associated Eps domain containing 2)
- RGP1 (RGP1 partner of RAB6A GEF complex)
- RPL14 (ribosomal protein L14)
- RRAGD (Ras related GTP binding D)
- RTN2 (reticulon 2)
- RXRB (retinoid X receptor beta)
- SAT1 (spermidine/spermine N1-acetyltransferase 1)
- SBNO1 (strawberry notch homolog 1)
- SLC13A3 (solute carrier family 13 member 3)
- SLC6A6 (solute carrier family 6 member 6)
- SLC9A5 (solute carrier family 9 member A5)
- SMAD3 (SMAD family member 3)
- SMO (smoothened, frizzled class receptor)
- SMURF1 (SMAD specific E3 ubiquitin protein ligase 1)
- SPTBN2 (spectrin beta, non-erythrocytic 2)
- SPTLC2 (serine palmitoyltransferase long chain base subunit 2)
- SQSTM1 (sequestosome 1)
- TBC1D22A (TBC1 domain family member 22A)
- TBC1D8B (TBC1 domain family member 8B)
- TCP10L3 (t-complex 10 like 3 (pseudogene))
- TMEM161A (transmembrane protein 161A)
- TMEM176A (transmembrane protein 176A)
- TMSB4Y (thymosin beta 4 Y-linked)
- TNFRSF25 (TNF receptor superfamily member 25)
- TNK1 (tyrosine kinase non receptor 1)
- TOM1L2 (target of myb1 like 2 membrane trafficking protein)
- TTC38 (tetratricopeptide repeat domain 38)
- TTLL3 (tubulin tyrosine ligase like 3)

Decreased expression (95):
A4GNT, AIM2, ALX3, APBA1, APBB1, APOL6, ARHGEF6, ARMC7, ASTE1, BNC1, C2CD2, C9orf40, CCDC82, CD38, CHAC1, CHAT, CKMT2, CLEC4E, CPA3, CRY1, CYSLTR2, DEFB1, DFFB, DGKG, DLEU2,
DYSF, ENTR1, EXOSC9, FBXL7, FSD1, GABBR1, GABRB2, GEMIN7, GRM2, HDC, HEATR3, IFT140, ITGA5, KBTBD4, KDM8, KIFAP3, KIR2DL3, KIR3DS1, LENEP, LHX1, LHX6, LINC00574, MACROH2A2, MELTF, METTL16,
MFSD12, MRTO4, MTMR10, MYBPC3, MYO1F, NAA80, NPL, NPY4R, OGFRL1, PGBD5, PHLDA2, PICK1, PKD2L1, PPP2R2D, PRKACG, PSG7, PXDC1, RAB3A, RAPGEFL1, RIC3, RXRG, S100A2, SAG, SGK1, SHARPIN,
SIT1, SLC25A21, SLC29A2, SLC2A6, SLC38A12, SLC39A2, SLC46A3, SLC5A1, SLC6A3, SPINK5, SULT1B1, SYNPO, TGFB1I1, TMEM140, TSHZ2, UMOD, USP18, WDR46, XAF1, ZFP36

Set: LY-294002-318
